Organism: Mus musculus
Source: Enrichr library Gene Perturbations from GEO
Set type: genes differentially expressed after knockdown, knockout, mutation or overexpression of the named gene
Resource: http://www.ncbi.nlm.nih.gov/geo/

Up-regulated or higher (274):
AI256396, Calml3, Usp9x, Trgv3, Ms4a6d, Zbed4, Bpnt1, Tmem87a, Fggy, Chil3, LOC100504837, C1qb, Olfm4, Ccl11, Tff2, Atp2a3, Mki67, Acta1, Myh1, Fcgr4, Tubb2b, Cd177, BC048546, Amy1, Pbk,
2810047C21Rik1, Hal, Rad1, Ear3, Mtmr4, St3gal4, Rrm2, Ccl22, C3ar1, Slc18a2, Muc5b, Casq2, Cmya5, Adh7, Ear12, Ifi202b, Rmnd1, Cp, Exosc3, Iqschfp, Fam107a, Gm5643, Ncapg, Cma1, Polr1b,
BC023969, Ube2q2, Avpr1a, Fhod3, Usp38, LOC100503923, Fam3d, Alyref2, Tex11, Pdia4, Ccar2, Adamts20, Sdf2l1, Dnah5, Ighg1, Ca3, C5ar1, Myb, Crisp3, Cenpl, H2-Ea, Sik1, Slc46a1, 9530053H05Rik, Mgl2,
Mustn1, Adipoq, Mtm1, Bpifa1, Adam19, Bzw1, Jag1, Myl1, BC003331, AA409016, Prg4, Gnb1, Zfp146, Kcne3, Slc28a2, Zfp982, Rad51, St8sia6, Gpr34, Ifi204, Dync2i1, Csprs, Gprc5a, Mylpf, Tnfsf9,
Vsig4, Ect2, Pfn1, Net1, Ighg, Vwa5a, Ighg2b, Ckap2, Cd8b1, Cfap69, Klhl41, Dync1li1, Cd69, Dcaf17, Camp, Cdca8, Alox15, LOC664787, Vmn2r96, Ms4a4c, H4c3, Sdc4, Lum, Vegfc, Fbp2,
Slfn2, Sinhcaf, Ccl9, Igsf6, Top2b, Ptpro, Cpa3, H4c8, Abcg3, Scgb3a1, Fv1, Birc5, Cdc6, Srl, Trav9d-3, Fgg, Ccna2, Il6, Cxcl13, Gzmk, Prss22, C1qtnf3, Cxcl9, Wfdc17, Pln,
Rsl24d1, Olfml2b, Pla1a, Zfp58, A4galt, Ccl8, Myoz2, AI503301, Gpbp1l1, Nabp1, Reg3g, Adgrd1, Mcpt8, Zfp949, Ivns1abp, Clec5a, Hcar2, Cd5l, Tmem14c, Frem1, Ifi44, Clca1, Slfn4, Fcna, Rgs1,
Ephb4, H2bc18, Ang3, Tnnc2, Dyrk1a, Tnnt3, Prpf39, Mybphl, 2610507I01Rik, Tifa, Cd86, F8, Mybpc3, Phf6, Lilrb4a, Hnrnpl, Slc35a3, Myh8, Myom2, Psmb2, AI120166, Sbspon, LOC552906, Pkn2, Zfp69,
Cytl1, Arf5, Abra, Mmp13, Sp3, Haus6, Rnd3, Ilf2, Ltf, Gm2223, Csrp3, LOC433053, Gja5, BB144871, Igkv6-20, Cep170, Cd209d, Agr2, Oas1a, Mylk4, H19, Veph1, Met, Mela, Cfd,
Hat1, Myom1, F630007L15Rik, Igkc, Galnt13, Ifngr1, Narf, Xirp1, Melk, Calhm6, Adgre4, 4833441D16Rik, Nppa, Flnc, Gsn, Rbm45, Pmaip1, Gatm, AI506816, Ppp1r10, Hsph1, Pura, Cdhr1, Bex2, Corin,
Crybg3, Ifi44l, Slfn8, Msr1, Lrrc57, Nkx2-1, Timd4, Chad, Ighv1-72, Dhrs7c, 4930588G05Rik, B230117O15Rik, Trim30d, Cep55, Gpc3, 5330403D14Rik, Trim5, Myh6, G530011O06Rik, Serpinb2, Chia1, Ptk7, Lancl2, 9130009I01Rik

Down-regulated or lower (326):
1110038B12Rik, 1810010H24Rik, 2010001K21Rik, 2010109K09Rik, 2010315B03Rik, 2310035P21Rik, 2310068C19Rik, 2410004I01Rik, 2600002B07Rik, 2610027K06Rik, 2610030P05Rik, 2810455B08Rik, 2900072G11Rik, 4432414F05Rik, 4733401A01Rik, 4833414E09Rik, 4833444G19Rik, 5033423O07Rik, 5430410E06Rik, Grp, 5830407P18Rik, 5930427L02Rik, 6030451C04Rik, 6820402I19Rik, 8030447M02Rik,
8030448K23Rik, 9230111E07Rik, 9430047G12Rik, 9530082P21Rik, 9530086O07Rik, 9630019E01Rik, 9630050E16Rik, A430027H14Rik, A430081F14RIK, Abcc3, Abcd1, Abhd1, Abhd17a, Ackr2, Ackr4, Acox2, Adamts10, Adamtsl4, Adamtsl5, Adap2, Adi1, Adipor2, Ago2, AI413759, Akr1b8,
Ankrd33b, Anpep, Aox1, Aox3, Ap2a1, Arhgap33, Arsk, Atoh8, AU018552, AU018740, AU021760, Azgp1, B3gnt3, Baiap3, BB166591, Bcam, Bcl3, Bltp2, Blvrb, C030013C21Rik, C030044O21Rik, C77949, C78505, C79946, C80012,
C920008N22Rik, Capn1, Card10, Cblc, Ccdc122, Cd79a, Cdc42ep1, Cdc42ep2, Cdh16, Cdkn1b, Cdkn2b, Ces1e, Ces1f, Ces1g, Ces2g, Chd3, Chd4, Chd7, Chpf, Chst1, Chst8, Ciart, Cmip, Cmtm8, Cnksr1,
Col23a1, Comt, Coxfa4l2, Creg1, Creld1, Crispld2, Crlf1, Ctse, Ctxn1, Cwc22, Cxcl2, Cxcl3, Cxcl5, Cyp2a5, Cyp3a13, D11Ertd80e, D15Wsu126e, D17Ertd165e, D1Ertd564e, D330022H12Rik, D330040H18Rik, D630036G22Rik, D730035F11Rik, Dab2ip, Dlgap4,
Drap1, Dtx3, E330018D03RIK, E330020D12Rik, Ear1, Efhd1, Emc10, Emilin1, Eprn, Ercc6, Fam110a, Fam174b, Ffar4, Fgf18, Fibin, Fntb, Foxa2, Furin, Fxyd3, Gabra3, Gan, Gata5, Gclc, Gdpd3, Gja4,
Gjb6, Gltp, Gm10401, Gm11783, Gm16316, GM19270, Gm19439, GM19586, Gm19966, Gm2590, GM3426, Gm6756, Gnai2, Gpc5, Gpld1, Gpx2, Gsta3, Gstm1, Gstm2, H2-Q8, Hepacam, Hic1, Hmgcs2, Hoxa5, Hpn,
Hspb7, Hyal1, Igfbp2, Igfbp3, Il2rb, Il6ra, Impdh1, Inafm1, Irs2, Irx3, Irx5, Itga3, Itgb6, Bri3, Junos, Jup, Keap1, Klf9, Klhdc8b, Krt80, Ldb1, LOC100503611, LOC100503888, LOC552904, Lppos,
Lrsam1, Ltbp4, Map4k2, Map6, Mapk7, Marco, Mettl27, Midn, Mief2, Mir692-1, Mirlet7b, Mmp3, Mrap2, Nectin3, Nes, Neurl3, Nfe2l2, Nfic, Nnat, Notch3, Nptx1, Nqo1, Nr1d1, Nrbp2, Nt5dc2,
Numbl, Osgin1, Pak4, Pakap, Paqr4, Pcgf1, Pdcd5-ps, Pianp, Pla2g4b, Platr22, Plec, Plekho2, Plscr3, Pltp, Plvap, Pmepa1, Ppp1r15a, Ppp2r3d, Prdx6, Prelp, Prkag3, Psmc3ip, Ptpn21, Pxk, Rab15,
Radil, Rap1gap, Rarg, Reep6, Resf1, Rexo1, Rgl1, Rgs11, Ring1, Rps4l, Rps6ka4, S1pr4, Samd12, Scaf1, Scarf2, Scn1b, Scnn1a, Sf3a2, Sh2b3, Shank3, Shb, Slc24a3, Slc25a12, Slc25a23, Slc40a1,
Slc48a1, Slc5a12, Slco4c1, Snai1, Snord123, Sorbs3, Sox13, Sox18, Sp4, Spata6l, Spi1, Srpx2, Stard9, Stbd1, Stk40, Sts, Stx3, Tbxa2r, Tesk1, Thra, Tinagl1, Tlcd2, Tle2, Tlr5, Tmem119,
Tmem150a, Tmem205, Tnfaip2, Tnrc18, Tnxb, Tomm6, Tppp3, Trim12c, Tspoap1, Tubb1, Tubb4a, Ubald1, Ubl7, Ugt1a10, Upk3b, Vegfb, Vnn3, Vps72, Wif1, Wnk1, Zer1, Zfp395, Zfp513, Zfp704, Zfp809,
Zfp979

Set: Nfe2l2 KO mouse GSE18344 sample 1262
Study: GSE18344
